Organism: Homo sapiens
Source: Harmonizome dataset CMAP Signatures of Differentially Expressed Genes for Small Molecules
Set type: small molecule perturbation
Association: gene-small molecule associations by differential expression of gene following small molecule perturbation
Measurement: gene expression by microarray

Increased expression (96):
- KRT33A (keratin 33A)
- CLEC4E (C-type lectin domain family 4 member E)
- APBB2 (amyloid beta precursor protein binding family B member 2)
- THAP9 (THAP domain containing 9)
- CTNS (cystinosin, lysosomal cystine transporter)
- ZER1 (zyg-11 related cell cycle regulator)
- NDUFA2 (NADH:ubiquinone oxidoreductase subunit A2)
- GABBR2 (gamma-aminobutyric acid type B receptor subunit 2)
- POFUT1 (protein O-fucosyltransferase 1)
- TMOD1 (tropomodulin 1)
- PFKFB2 (6-phosphofructo-2-kinase/fructose-2,6-biphosphatase 2)
- CLPS (colipase)
- HEG1 (heart development protein with EGF like domains 1)
- MAGEA3 (MAGE family member A3)
- DHX34 (DExH-box helicase 34)
- PAX5 (paired box 5)
- ST7L (suppression of tumorigenicity 7 like)
- ADGRB1 (adhesion G protein-coupled receptor B1)
- MYL4 (myosin light chain 4)
- DUSP4 (dual specificity phosphatase 4)
- FCAR (Fc alpha receptor)
- BIN1 (bridging integrator 1)
- GLI3 (GLI family zinc finger 3)
- MUC1 (mucin 1, cell surface associated)
- TTLL5 (tubulin tyrosine ligase like 5)
- SPATA1 (spermatogenesis associated 1)
- EML2 (EMAP like 2)
- TUBA3C (tubulin alpha 3c)
- FRMD8 (FERM domain containing 8)
- CDK20 (cyclin dependent kinase 20)
- PIGQ (phosphatidylinositol glycan anchor biosynthesis class Q)
- AMPH (amphiphysin)
- ESR1 (estrogen receptor 1)
- IL12RB1 (interleukin 12 receptor subunit beta 1)
- ANKH (ANKH inorganic pyrophosphate transport regulator)
- MFSD6 (major facilitator superfamily domain containing 6)
- FAABTP (fatty acid amide binding transmembrane protein)
- SLC39A9 (solute carrier family 39 member 9)
- HDAC7 (histone deacetylase 7)
- MXD1 (MAX dimerization protein 1)
- PODNL1 (podocan like 1)
- ZZEF1 (zinc finger ZZ-type and EF-hand domain containing 1)
- PVR (PVR cell adhesion molecule)
- SPTAN1 (spectrin alpha, non-erythrocytic 1)
- BEGAIN (brain enriched guanylate kinase associated)
- TPMT (thiopurine S-methyltransferase)
- TRAF2 (TNF receptor associated factor 2)
- IGFBP2 (insulin like growth factor binding protein 2)
- SIX2 (SIX homeobox 2)
- PRKCA (protein kinase C alpha)
- RPL23AP32 (ribosomal protein L23a pseudogene 32)
- PDK2 (pyruvate dehydrogenase kinase 2)
- TAPBP (TAP binding protein)
- FCGR1A (Fc gamma receptor Ia)
- CHST4 (carbohydrate sulfotransferase 4)
- IFITM1 (interferon induced transmembrane protein 1)
- AMPD3 (adenosine monophosphate deaminase 3)
- XYLB (xylulokinase)
- MYBPC3 (myosin binding protein C3)
- TAOK2 (TAO kinase 2)
- CHRNB3 (cholinergic receptor nicotinic beta 3 subunit)
- PTPN22 (protein tyrosine phosphatase non-receptor type 22)
- SMARCD1 (SWI/SNF related BAF chromatin remodeling complex subunit D1)
- CLCN4 (Cl-/H+ antiporter 4)
- AQP1 (aquaporin 1 (Colton blood group))
- CD84 (CD84 molecule)
- NNAT (neuronatin)
- NRF1 (nuclear respiratory factor 1)
- MAPK13 (mitogen-activated protein kinase 13)
- TMEM212 (transmembrane protein 212)
- PORCN (porcupine O-acyltransferase)
- ACTG2 (actin gamma 2, smooth muscle)
- LILRB3 (leukocyte immunoglobulin like receptor B3)
- SIGLEC7 (sialic acid binding Ig like lectin 7)
- PHF1 (PHD finger protein 1)
- SIRT5 (sirtuin 5)
- SIRT3 (sirtuin 3)
- MTCL2 (microtubule crosslinking factor 2)
- RUSC2 (RUN and SH3 domain containing 2)
- ULK4 (unc-51 like kinase 4)
- IFIT5 (interferon induced protein with tetratricopeptide repeats 5)
- DLGAP4 (DLG associated protein 4)
- CFAP45 (cilia and flagella associated protein 45)
- SLC11A1 (solute carrier family 11 member 1)
- SCN10A (sodium voltage-gated channel alpha subunit 10)
- COL9A3 (collagen type IX alpha 3 chain)
- MAP3K7CL (MAP3K7 C-terminal like)
- CLTA (clathrin light chain A)
- DHRS9 (dehydrogenase/reductase 9)
- MECP2 (methyl-CpG binding protein 2)
- CLEC4A (C-type lectin domain family 4 member A)
- SNW1 (SNW domain containing 1)
- INPP5J (inositol polyphosphate-5-phosphatase J)
- ELSPBP1 (epididymal sperm binding protein 1)
- ZNF862 (zinc finger protein 862)
- KIAA0319L (KIAA0319 like)

Decreased expression (97):
RHBDF2, ZNF580, CHMP6, MTHFS, LRRK1, TUBB2A, P2RY6, IGF2BP2, DGAT1, YY2, METTL16, ADGRE5, FBRS, ZMAT3, RAD9A, TCN1, MON1B, ARF5, PADI2, EEF2KMT, QSER1, SNX15, FJX1, AEN, LNPEP,
TRABD, WDCP, CAPN1, TTC4, APOBEC3B, USP19, THOP1, EPHX1, ENTPD7, H4C5, DCAF17, DYRK3, ZDHHC18, IL18, FAM204A, AP1B1, NTSR1, LPAR6, LXN, TRAPPC2L, DDX43, CRY2, POR, PPFIA4, UBE2NL,
VCPKMT, CD320, FANCF, LAX1, AAR2, CD180, SUV39H2, NUBPL, INF2, STEAP3, TRAPPC14, FGL2, BBOF1, MCPH1, CBS, PPRC1, SLITRK5, THBS3, RPGRIP1L, CRYBG3, SPR, ZNF250, GEM, ZNRD2, GPR63,
TLN1, CHMP1A, BIRC3, NOC4L, CSGALNACT1, TERT, CEL, POLM, RAD54L, KIF24, CCNE1, UBE2O, FAM50B, HYAL2, POMT1, KDM7A, ASPSCR1, ANAPC2, PIP5K1C, GUSBP3, SLC31A1, SCAMP4

Gene list: zuclopenthixol-2936
